Gene set: CPC012 A375 6H-km00799-10.0
Species: Homo sapiens
Database: Enrichr library LINCS L1000 Chem Pert
Set type: genes differentially expressed after treatment with a drug or compound
Resource: https://clue.io/

Up-regulated or higher (62):
P4HA2, AP2S1, H2BC4, NPR2, PLCB3, CLCNKB, GTF2E2, ARID5B, ATP5MJ, REEP5, TAF1A, ODR4, ANKRD10, HAVCR1, TM4SF1, SPINK2, PHGDH, HSP90B1, SZRD1, RAD50, C1orf116, SERPINB13, CCND2, MRM1, MPP3,
HEMK1, COPZ2, UTP14A, UBQLN2, RFPL2, PLXNA1, CHAF1B, C5, GAPDH, FOXC2, EI24, EDA2R, SCYL3, SYTL2, TMEM97, NPR3, DNAJB4, NOTCH1, IGFBP1, LAP3, UBE2C, DICER1, CHD8, HNF4G, ADAMTS7,
ZNF586, PKLR, RBFOX1, CAT, CACNG5, DTNA, INKA2, CEP104, CALU, TCP10L3, PRPF18, CLN8

Down-regulated or lower (22):
AKR1C1, API5, APOC4, ASGR2, ATP8A1, BHLHE40, BRCA2, CCNL1, DCLK2, DHRS2, DNM3, DYRK1B, EBP, EGFR, FLT1, GAPDH, LPGAT1, SLC25A14, STAT3, TMCO1, USP6NL, ZNF862
